Organism: Homo sapiens
Source: Harmonizome dataset NIBR DRUG-seq U2OS MoA Box Gene Expression Profiles
Set type: drug perturbation
Association: gene-drug perturbation associations by differential expression of gene following drug perturbation
Measurement: gene expression by RNA-seq

Increased expression (25):
LSM7, RPL28, RPL18, RPL18A, VIM, EIF4EBP1, C19orf33, ZNF593, RPL35, PGP, RPS16, TNNI3, RPLP2, VAPA, FAU, EIF3K, LGALS1, CDC20, ELOB, RPS15, C12orf57, PHPT1, NDUFB7, SUN3, FKBP1A

Decreased expression (2):
CNBD2 CDK19

Set: BE-25-UR78_1uM
Dose=1uM, Tpca-1, IKK-2 (IKK-beta) Inhibitors targeting CHUK, IKBKB (Novartis, 9903786)
Link: https://pubchem.ncbi.nlm.nih.gov/compound/9903786
